Organism: Rattus norvegicus
Source: Enrichr library DrugMatrix
Set type: genes differentially expressed in rat or human cells and tissues after a compound
Resource: https://ntp.niehs.nih.gov/drugmatrix/

Up-regulated or higher (248):
A2m Abcb11 Abcc2 Abhd2 Acaa1b Acaa2 Acads Acadvl Acly Acox1 Adh1c Adm Ahcy Akr1c14 Akr7a3 Alb Aldh3a2 Aox1 Apoa1 Arl8b Atad3a Tat Atp5f1d Atp5mc1 Atp6v1h
Bckdhb Brd2 Bzw1 C18h18orf32 C5l1 Calm3 Canx Ccdc92 Cd302 Cdo1 Cfi Ciapin1 Cib1 Cisd1 Clp1 Clpx Cmbl Coa5 Comt Copz2 Cox5a Cox7b Cp Creg1 Creld2
Csad Cth Ctsl Cyb5a Cyb5b Cyp1a1 Cyp1a2 Cyp2c22 Cyp2f4 Cyp51 Dazap1 Decr1 Defb1 Degs1 Depp1 Desi2 Dnaja2 Dnajc3 Dnase2b Uox Dohh Ece1 Echs1 Eci3 Eef2 Eif2s1
Emc3 Emc6 Ephx1 Eps8l2 Etf1 Fabp7 Fem1b Fetub Fgb Ftcd G6pd Gamt Gbe1 Gclm Gda Gemin6 Gjb1 Gk Glyatl2 Gnmt Grpel1 Gsr Gsta2 Gstm1 Gstt3
Guk1 Haao Herpud1 Hmgcr Hmgn1 Hmox1 Hoga1 Hrg HSD3B Hspa5 Hspb8 Idi1 Immt Ip6k2 Ipo7 Isyna1 Kdelr2 Pnp L3mbtl2 Ldhal1 LOC302085 LOC679725 LOC685548 Mal2 Manf
Marchf6 Mdh2 Mgat1 Mgst1 Micos10 Mrpl28 Mrpl45 Mvk Mxd4 Ndufa5 Ndufb10 Nedd4l Nek7 Nek9 Nipsnap3a Nit1 Nqo1 Nrbp2 Olig1 Orm1 Osgin1 Pah Palm2akap2 Pbld1 Pcsk6
Pdia3 Pdia4 Pfkfb1 Pgrmc1 Pigr Pitpnb Pkdcc Pmm2 Pnpla2 Popdc2 Ppa1 Ppcs Ppm1a Ppp1r3c Ppp2ca Ppp3r1 Psat1 Psma1 Psma5 Psma6 Psmd5 Psme3 Psph Rab5if Rad23b
Rcl1 Retreg1 Retsat RGD1563521 RGD1565157 Rmnd5a Rnasek Rnf10 Rnf139 Rnf8 Rpl39 Rps11 Rraga Rras2 S100b Sar1b Sars1 Sdc2 Sdf4 Sec22b Selenbp1 Selenoi Shmt2 Sigmar1 Slc25a3
Slc27a2 Slc37a4 Slc38a2 Slc38a4 Slc40a1 Slc4a4 Smim14 Smpd1 Sorbs1 Srsf5 Srxn1 Ssna1 Ssr2 Stard10 Stat3 Stbd1 Stradb Sub1 Sult1a1 Taldo1 Tfrc Tmed9 Tmem150a Tmem50b Tmem97
Tnfrsf12a Tprg1l Trir Tsku Tst Ttc1 Ube2b Ube2g2 Ugdh Uggt1 Ugt2b15 Upb1 Vdac2 Vim Vmp1 Wbp1l Wbp2 Wfdc2 Zdhhc16 Zfp541 Zfp598 Zfyve21

Down-regulated or lower (352):
Acta1, Acta2, Adora3, Adtrp, Agrn, Akr1a1, Akr1b15, Alad, Alcam, Alg5, Anapc15, Anp32a, Anp32e, Anpep, Anxa5, Ap3m1, Apcs, Apoa2, Apoc1, Apoe, Araf, Arf4, Arhgap8, Arl6, Arl6ip5,
Armc10, Arpin, Asgr1, Atp5mc2, Atp5mc3, Atp6ap2, Atp6v1a, Atp6v1f, Avpr1a, Babam2, Bag1, Banf1, Bcap31, Bmp1, Bri3, Btbd2, Btf3, C17h6orf62-ps1, C1h11orf58, C1qbp, C2, C4bpb, C9, Ca3, Calm2,
Casp7, Cavin3, Cbr4, Ccl2, Ccng1, Ccni, Cd1d1, Cd276, Cd63, Cdh1, Cdipt, Ces1c, Cfl1, Chmp5, Chordc1, Churc1, Clu, Cnih4, Cnn2, Cnn3, Cnppd1, Col18a1, Cops4, Cops9, Copz1,
Cpb2, Cpn1, Cr1l, Crot, Csrp1, Cstb, Ctsf, Cxcl1, Cxcl11, Cxcl16, Cxcl9, Cyb561, Cyp26b1, Cyp2e1, Cyp3a18, Cyp4f6, Dcakd, Dio3, Dnpep, Dpagt1, Dsp, Dstn, Dusp3, Dync1i2, Dynlt3,
Ebpl, Eef1b2, Eif4g2, Eif5, Elp2, Enpep, Fabp1, Fbxo7, Fcgrt, Fhl2, Fkbp1a, Flna, Fundc1, Gabarap, Gadd45a, Gc, Gclc, Gfer, Glmp, Glod5, Glul, Golga7, Gpnmb, Grn, Gusb,
Gypc, Hcfc1r1, Hikeshi, Hmg20b, Hnrnpa1, Hnrnpk, Hnrnpm, Hp, Hprt1, Hsd17b6, Hspa8, Ibsp, Id3, Il1rap, Ilk, Inhbe, Irf7, Itgb1, Itih3, Itih4, Itm2c, Jun, Jup, Kcna2, Kdelr1,
Klf6, Lamp1, Lamp2, Lcn2, Ldhd, Lgals3bp, Lias, Lipc, Lmbrd1, LOC100125365, LOC100910973, Lsr, Ltap1, Lyplal1, Manba, Map2k1, Map2k5, Mat2b, Med1, Mfge8, Mgmt, Mif, Mkln1, Mpc1, Mrpl17,
Mrpl18, Mrps23, Mrps33, Mrps5, Msmo1, Mtarc2, Mtpn, Myadm, Myh9, Nedd4, Nlgn2, Nme2, Npc2, Npm1, Nptxr, Nrep, Nsa2, Nudt18, Ostf1, Oxa1l, P4ha2, P4hb, Pabir1, Pacc1, Pcbp1,
Pdlim1, Pdlim5, Pecr, Perp, Pfdn1, Pfdn5, Pgam1, Pgap6, Pgk1, Pgls, Phlda3, Pkp2, Plaat3, Plat, Plbd2, Plcg1, Pmpca, Pon1, Ppp2cb, Prelid1, Prph, Prps1, Psmb10, Psmb7, Psmb9,
Psmc1, Psmc2, Psmd2, Psme1, Psme2, Psmg1, Pttg1ip, Puf60, Rack1, Ran, Rarres2, Rbbp7, Rbis, Rbp1, Reln, RGD1561181, RGD1564906, Rhoa, Rhoc, Rnaset2, Rnh1, Rnls, Rpl10, Rpl12, Rpl29,
Rps10, Rps19, Rps3a, Rps5, Rps6, Rps8, Rras, S100a16, Sae1, Sc5d, Sdcbp, Sdhb, Selenoh, Selenop, Selenow, Serpina10, Serpina3c, Serpina3m, Serpina3n, Serpinb9, Sert1, Sf3b2, Sft2d2, Sh3bgr, Skap2,
Slc22a1, Slc22a18, Slc39a4, Slc39a8, Slc3a2, Slc66a3, Slpi, Smad5, Sms, Snrnp27, Snrpel1, Sox4, Spcs3, Spp2, Sptbn1, Srd5a1, St3gal6, Stmn1, Stx4, Suclg1, Sumo3, Sypl1, Tacr1, Tagln, Tagln2,
Tbca, Tceal9, Tcp1, Tent2, Tes, Tgm2, Timm13, Tle5, Tln1, Tm4sf4, Tmed10, Tmed7, Tmem134, Tmem176a, Tmem222, Tmem223, Tmem256, Tmem50a, Tomm22, Tpt1, Trak2, Trap1, Trappc1, Tsen34, Tspan3,
Tspan31, Ttc13, Tuba1b, Tubb4b, Tubb5, Txn1, Txndc12, Txndc15, Uap1l1, Ube2l6, Ube2r2, UGT1A6, Urah, Use1, Usp14, Usp18, Usp3, Vdac3, Vtn, Wdr1, Xpo7, Ybx1, Yipf5, Ythdf3, Zfp219,
Zfp36l1, Znrf1

Gene set: Sulindac-750 uM in DMSO-Rat-Primary rat hepatocytes-1d
